Binimetinib_HepG2/C3A
Homo sapiens, Harmonizome dataset Tahoe Therapeutics Tahoe 100M Perturbation Atlas

Binimetinib perturbation in HepG2/C3A cell line (Tahoe Therapeutics)

Set type: drug perturbation
Association: gene-drug perturbation associations by differential expression of gene following drug perturbation
Measurement: gene expression by RNA-seq

Increased expression (100):
APOB, C3, DSPP, TF, LMCD1, HSP90AB1, ANKRD1, EEF2, ITGAV, ENO1, VMP1, DST, IGFBP1, ITPR2, IGF2, VCL, PDLIM5, PLCB1, DNAH17, CFB, MAP4K4, SAMD4A, RPL3, PABPC1, PCBP2,
GK, MACF1, PTPRK, ZNF644, EXT1, NPM1, RPS27A, MSI2, ENAH, POTEF, SMYD3, SMAD3, VEGFA, DNAJC5, AGAP1, CPE, UBR4, AHSG, ABCA5, FN1, CADM1, EIF4B, HNRNPA1, AKAP13, TNS3,
SRRM2, IMMP2L, SLC20A2, JUN, TCIM, CMIP, PTP4A1, SKI, RPL4, SIK3, PTCHD4, P4HB, PPP3CA, SERPINA3, CCNY, MYH9, TPM1, BRD4, MBNL1, LRMDA, PDE4D, MDM2, FLNB, FHIT, EEF1A1,
TNKS, SYNJ2, OPTN, SLC2A14, KYNU, PICALM, CCN2, RSU1, ENPP1, GPAM, RNF213, ARL15, SCD, NFE2L1, HNRNPR, XPOT, ACTG1, KMT2E, KTN1, LPP, NEDD4L, SDC4, REV3L, FOS, CNOT1

Decreased expression (100):
- ITGA2 (integrin subunit alpha 2)
- AKAP12 (A-kinase anchoring protein 12)
- SLC38A2 (solute carrier family 38 member 2)
- DCBLD2 (discoidin, CUB and LCCL domain containing 2)
- EHBP1 (EH domain binding protein 1)
- MAML2 (mastermind like transcriptional coactivator 2)
- ELL2 (elongation factor for RNA polymerase II 2)
- ACSL4 (acyl-CoA synthetase long chain family member 4)
- TFPI (tissue factor pathway inhibitor)
- TM4SF1 (transmembrane 4 L six family member 1)
- HSP90B1 (heat shock protein 90 beta family member 1)
- TPT1 (tumor protein, translationally-controlled 1)
- FNDC3B (fibronectin type III domain containing 3B)
- SERPINA1 (serpin family A member 1)
- TIMP1 (TIMP metallopeptidase inhibitor 1)
- ERRFI1 (ERBB receptor feedback inhibitor 1)
- EML4 (EMAP like 4)
- RPS24 (ribosomal protein S24)
- H1-0 (H1.0 linker histone)
- GMDS (GDP-mannose 4,6-dehydratase)
- FRMD5 (FERM domain containing 5)
- GNAS (GNAS complex locus)
- NPAS2 (neuronal PAS domain protein 2)
- VPS54 (VPS54 subunit of GARP complex)
- HSPA5 (heat shock protein family A (Hsp70) member 5)
- ZMYND8 (zinc finger MYND-type containing 8)
- HMGA1 (high mobility group AT-hook 1)
- SLC38A1 (solute carrier family 38 member 1)
- ERO1A (endoplasmic reticulum oxidoreductase 1 alpha)
- RASGRF2 (Ras protein specific guanine nucleotide releasing factor 2)
- KDM3A (lysine demethylase 3A)
- OSMR (oncostatin M receptor)
- MT2A (metallothionein 2A)
- SPTBN1 (spectrin beta, non-erythrocytic 1)
- PDGFB (platelet derived growth factor subunit B)
- WDR45B (WD repeat domain 45B)
- TMEM123 (transmembrane protein 123)
- APOA2 (apolipoprotein A2)
- ITGA1 (integrin subunit alpha 1)
- STAU1 (staufen double-stranded RNA binding protein 1)
- MARCKS (myristoylated alanine rich protein kinase C substrate)
- MAGI2 (membrane associated guanylate kinase, WW and PDZ domain containing 2)
- TMSB10 (thymosin beta 10)
- PLA2G2A (phospholipase A2 group IIA)
- UBE2D2 (ubiquitin conjugating enzyme E2 D2)
- ARHGAP5 (Rho GTPase activating protein 5)
- SOX5 (SRY-box transcription factor 5)
- RUNX1 (RUNX family transcription factor 1)
- RPL35A (ribosomal protein L35a)
- ITGB1 (integrin subunit beta 1)
- PTTG1IP (PTTG1 interacting protein)
- ARHGAP12 (Rho GTPase activating protein 12)
- MXI1 (MAX interactor 1, dimerization protein)
- RPL11 (ribosomal protein L11)
- CCL20 (C-C motif chemokine ligand 20)
- ASPH (aspartate beta-hydroxylase)
- APOA1 (apolipoprotein A1)
- RAPGEF5 (Rap guanine nucleotide exchange factor 5)
- BZW1 (basic leucine zipper and W2 domains 1)
- CP (ceruloplasmin)
- RAI14 (retinoic acid induced 14)
- SESTD1 (SEC14 and spectrin domain containing 1)
- DDIT4 (DNA damage inducible transcript 4)
- TBC1D8 (TBC1 domain family member 8)
- NHSL1 (NHS like 1)
- APOE (apolipoprotein E)
- SCAF11 (SR-related CTD associated factor 11)
- ATP10A (ATPase phospholipid transporting 10A (putative))
- MAP4K3 (mitogen-activated protein kinase kinase kinase kinase 3)
- NPR2 (natriuretic peptide receptor 2)
- GPC6 (glypican 6)
- TRIO (trio Rho guanine nucleotide exchange factor)
- ARPC2 (actin related protein 2/3 complex subunit 2)
- ERC2 (ELKS/RAB6-interacting/CAST family member 2)
- RPS6 (ribosomal protein S6)
- RNASET2 (ribonuclease T2)
- ITGB5 (integrin subunit beta 5)
- MAP2K4 (mitogen-activated protein kinase kinase 4)
- ABTB3 (ankyrin repeat and BTB domain containing 3)
- BHLHE40 (basic helix-loop-helix family member e40)
- GPATCH8 (G-patch domain containing 8)
- MARCHF6 (membrane associated ring-CH-type finger 6)
- ARHGAP18 (Rho GTPase activating protein 18)
- RYBP (RING1 and YY1 binding protein)
- RPL38 (ribosomal protein L38)
- RLF (RLF zinc finger)
- RPL19 (ribosomal protein L19)
- RPL34 (ribosomal protein L34)
- MYL12A (myosin light chain 12A)
- RERE (arginine-glutamic acid dipeptide repeats)
- CRLS1 (cardiolipin synthase 1)
- CEBPD (CCAAT enhancer binding protein delta)
- NDE1 (nudE neurodevelopment protein 1)
- PRAG1 (PEAK1 related, kinase-activating pseudokinase 1)
- EPS8 (EGFR pathway substrate 8, signaling adaptor)
- PEG3 (paternally expressed 3)
- TAF1D (TATA-box binding protein associated factor, RNA polymerase I subunit D)
- BIRC6 (baculoviral IAP repeat containing 6)
- SQSTM1 (sequestosome 1)
- NUFIP2 (nuclear FMR1 interacting protein 2)
